Organism: Homo sapiens
Source: Harmonizome dataset Carcinogenome Chemical Perturbation Carcinogenicity Signatures
Set type: small molecule perturbation
Association: gene-small molecule perturbation associations by differential expression of gene following small molecule perturbation
Measurement: gene expression by L1000 assay

Increased expression (25):
MAP7, PNKP, TREM1, CARMIL1, ADGRE5, GSTZ1, NUDT9, BPHL, HYOU1, CHN1, KCNK1, SFTPB, CTSL, CDC45, MEST, DYNLT3, EGF, GPATCH8, TBXA2R, COPS7A, PPIC, TMEM176B, CSNK2B, ORMDL2, LPAR2

Decreased expression (21):
- ZNF586 (zinc finger protein 586)
- CCNB2 (cyclin B2)
- TLCD3A (TLC domain containing 3A)
- TRIB3 (tribbles pseudokinase 3)
- IARS2 (isoleucyl-tRNA synthetase 2, mitochondrial)
- HERPUD1 (homocysteine inducible ER protein with ubiquitin like domain 1)
- FASTKD5 (FASTK mitochondrial RNA regulator 5)
- LDHD (lactate dehydrogenase D)
- CCDC86 (coiled-coil domain containing 86)
- SLC7A5 (solute carrier family 7 member 5)
- EIF5 (eukaryotic translation initiation factor 5)
- NT5DC2 (5'-nucleotidase domain containing 2)
- HMGCS1 (3-hydroxy-3-methylglutaryl-CoA synthase 1)
- PCMT1 (protein-L-isoaspartate (D-aspartate) O-methyltransferase)
- PPOX (protoporphyrinogen oxidase)
- NRIP1 (nuclear receptor interacting protein 1)
- WNT5B (Wnt family member 5B)
- GNAS (GNAS complex locus)
- RRP12 (ribosomal RNA processing 12 homolog)
- TNFAIP8 (TNF alpha induced protein 8)
- SLC9A1 (solute carrier family 9 member A1)

Gene list: CRCGN010_HEPG2_24H:O13
fd & c yellow no. 6 40.2 um perturbation at 24 h in HEPG2 (Carcinogenome)
